Organism: Homo sapiens
Source: Harmonizome dataset Tahoe Therapeutics Tahoe 100M Perturbation Atlas
Set type: drug perturbation
Association: gene-drug perturbation associations by differential expression of gene following drug perturbation
Measurement: gene expression by RNA-seq

Increased expression (100):
- IGFBP3 (insulin like growth factor binding protein 3)
- ITGA5 (integrin subunit alpha 5)
- FAM13A (family with sequence similarity 13 member A)
- ADM (adrenomedullin)
- GRB10 (growth factor receptor bound protein 10)
- ERRFI1 (ERBB receptor feedback inhibitor 1)
- PGK1 (phosphoglycerate kinase 1)
- COL7A1 (collagen type VII alpha 1 chain)
- HLA-B (major histocompatibility complex, class I, B)
- KYNU (kynureninase)
- MYH9 (myosin heavy chain 9)
- ZMIZ1 (zinc finger MIZ-type containing 1)
- ATXN1 (ataxin 1)
- EXOC4 (exocyst complex component 4)
- NRXN3 (neurexin 3)
- PLOD2 (procollagen-lysine,2-oxoglutarate 5-dioxygenase 2)
- GFPT1 (glutamine--fructose-6-phosphate transaminase 1)
- SRRM2 (serine/arginine repetitive matrix 2)
- SPTBN1 (spectrin beta, non-erythrocytic 1)
- COL6A3 (collagen type VI alpha 3 chain)
- HIVEP2 (HIVEP zinc finger 2)
- SLC6A6 (solute carrier family 6 member 6)
- FLNA (filamin A)
- COPA (coat protein complex I subunit alpha)
- HLA-C (major histocompatibility complex, class I, C)
- SHB (SH2 domain containing adaptor protein B)
- ANO6 (anoctamin 6)
- GOLGB1 (golgin B1)
- IMMP2L (inner mitochondrial membrane peptidase subunit 2)
- AKAP9 (A-kinase anchoring protein 9)
- PRELID2 (PRELI domain containing 2)
- FLNB (filamin B)
- KIRREL1 (kirre like nephrin family adhesion molecule 1)
- RABGEF1 (RAB guanine nucleotide exchange factor 1)
- ZCCHC7 (zinc finger CCHC-type containing 7)
- RUNX1 (RUNX family transcription factor 1)
- WSB1 (WD repeat and SOCS box containing 1)
- FRMD4A (FERM domain containing 4A)
- DSCAM (DS cell adhesion molecule)
- TENT5A (terminal nucleotidyltransferase 5A)
- NAV2 (neuron navigator 2)
- PTPRM (protein tyrosine phosphatase receptor type M)
- SEPTIN9 (septin 9)
- TIMP3 (TIMP metallopeptidase inhibitor 3)
- SERPINE2 (serpin family E member 2)
- ABL2 (ABL proto-oncogene 2, non-receptor tyrosine kinase)
- TTC3 (tetratricopeptide repeat domain 3)
- MBNL2 (muscleblind like splicing regulator 2)
- LRRFIP1 (LRR binding FLII interacting protein 1)
- ROBO1 (roundabout guidance receptor 1)
- SQSTM1 (sequestosome 1)
- NAMPT (nicotinamide phosphoribosyltransferase)
- EFNA5 (ephrin A5)
- LGALS3 (galectin 3)
- EHBP1 (EH domain binding protein 1)
- ZNF638 (zinc finger protein 638)
- VEGFA (vascular endothelial growth factor A)
- TPR (translocated promoter region, nuclear basket protein)
- HIP1 (huntingtin interacting protein 1)
- CDH13 (cadherin 13)
- SON (SON DNA and RNA binding protein)
- BACE2 (beta-secretase 2)
- TNS3 (tensin 3)
- RAB1A (RAB1A, member RAS oncogene family)
- SLC2A1 (solute carrier family 2 member 1)
- HELZ (helicase with zinc finger)
- BBS9 (Bardet-Biedl syndrome 9)
- NDRG1 (N-myc downstream regulated 1)
- OGDH (oxoglutarate dehydrogenase)
- ESYT2 (extended synaptotagmin 2)
- ENO1 (enolase 1)
- PDGFC (platelet derived growth factor C)
- COL6A2 (collagen type VI alpha 2 chain)
- UBC (ubiquitin C)
- FAM20C (FAM20C golgi associated secretory pathway kinase)
- HIBADH (3-hydroxyisobutyrate dehydrogenase)
- HLA-A (major histocompatibility complex, class I, A)
- PDE4D (phosphodiesterase 4D)
- TMED9 (transmembrane p24 trafficking protein 9)
- HYCC1 (hyccin PI4KA lipid kinase complex subunit 1)
- INTS6 (integrator complex subunit 6)
- CXCL8 (C-X-C motif chemokine ligand 8)
- PLEC (plectin)
- NUFIP2 (nuclear FMR1 interacting protein 2)
- CRYBG3 (crystallin beta-gamma domain containing 3)
- TM4SF1 (transmembrane 4 L six family member 1)
- FTO (FTO alpha-ketoglutarate dependent dioxygenase)
- ITPR3 (inositol 1,4,5-trisphosphate receptor type 3)
- RAPH1 (Ras association (RalGDS/AF-6) and pleckstrin homology domains 1)
- CNOT1 (CCR4-NOT transcription complex subunit 1)
- DYNC2I1 (dynein 2 intermediate chain 1)
- ASAP1 (ArfGAP with SH3 domain, ankyrin repeat and PH domain 1)
- BNIP3 (BCL2 interacting protein 3)
- SLC2A3 (solute carrier family 2 member 3)
- HNRNPA1 (heterogeneous nuclear ribonucleoprotein A1)
- SERPINE1 (serpin family E member 1)
- SP100 (SP100 nuclear body protein)
- CDH11 (cadherin 11)
- CRIM1 (cysteine rich transmembrane BMP regulator 1)
- RIOK3 (RIO kinase 3)

Decreased expression (100):
MT2A, PTMA, SPARC, COL1A2, VIM, FN1, IGFBP7, B2M, PSD3, LOX, ITGB1, PKM, SMYD3, COL6A1, CAV1, PTN, ACTR2, H3-3B, ARL6IP1, HNRNPU, RPL11, CXCL3, RNF24, SEPTIN7, MEF2A,
LGALS1, HSP90B1, GNAS, PRSS23, RPS2, RPL32, TFG, TFPI, THBS1, RPS8, PFN1, WDR45B, RPL34, SUB1, TOP2A, ZMYND8, ITFG1, MBNL1, RPL37, NUCKS1, RPS24, LCORL, CALM2, ZC3HAV1, CALD1,
SRPK2, MTPN, GAPDH, DCBLD2, SDC4, UBE2K, KIF5B, UGCG, PPME1, SCD, BCLAF1, KMT2E, JAG1, POTEF, COL1A1, GPCPD1, CD44, NFIX, RPL26, TBC1D5, SEC24D, FTL, TOMM7, FOXJ3, RAI1,
CCDC88A, TMEM59, CKAP2, PHF21A, RERE, RBM6, SLC4A7, BSG, CLMP, PTPN1, MED13L, NDFIP1, CYP1B1, JAK1, RACK1, ADAMTS6, HNRNPD, RPL19, TAOK1, ARRDC3, BCAR3, PDS5B, TXNIP, F3, SCAF11

Set: Raltitrexed_SW 1088
Raltitrexed perturbation in SW 1088 cell line (Tahoe Therapeutics)
